CPC017 MCF7 6H-homoharringtonine-10.0
Homo sapiens, Enrichr library LINCS L1000 Chem Pert

Set type: genes differentially expressed after treatment with a drug or compound
Resource: https://clue.io/

Up-regulated or higher (155):
COPZ2 CD44 RHAG ABCC6 CXCR4 TAF4 XBP1 UTP25 FLOT1 FER NOX4 C6orf62 LHCGR OSGIN1 BTBD3 ADAMTS7 REG1CP EI24 DSTN DYRK2 C1orf116 ANKRD10 APOO GREM2 WASHC4
PWP1 CENPF GABRA2 NUP93 EPM2A CYLD BTN3A3 ATAD3A ETV2 CEP104 JPT2 FGF13 CGGBP1 KLHL21 SASH3 GALNS AASS ODR4 ACO2 HOMER2 FHL2 GLRA3 NABP1 FGFBP1 NOX5
FMO2 EGFR CELF2 HINT1 EIF4E GPR107 CREB1 FAM174C EIF1AX ELF5 SYK EPB41L2 PNP BBS4 CCND2 RASL12 ART1 PRKAR1A UGCG FGF6 DNAAF2 RBM10 ACTL8 AXL CCKBR
BAP1 SPAG7 CHD8 ATPAF2 GAR1 PLXDC1 P4HA2 COL2A1 XPNPEP1 DHRS7 CCDC59 PSMA7 NR1I2 CDK5RAP2 ARID5B PRKAR1B TP53BP1 ERAP1 RAB3GAP2 KCNK1 DKK3 GIN1 ITGB1 CSNK1E RAD50
LAP3 PAGR1 CCL25 INKA2 H2BC4 FLAD1 CACNG5 IFNA2 PTPRF APOB TLCD3A UTP14A AMDHD2 GSDMB ELAC2 AQP1 CSTF2T AKR1C3 ADCYAP1 FGF5 PLXNA1 HSF1 MAP2K5 CARMIL1 DPM2
CYB561 ACTL7B CALU DYSF BAG4 PRG4 ANXA11 FOXC2 NCK2 CACNG4 ATP2B2 TAF1A CDC20 GTF2E2 SZRD1 C3 ADH5 RAMP2 H2BC21 RPL28 HNF4G DGCR11 CFH ARG2 EHD2
SLC19A4P BTK RUNX1 DHX40 FRY

Down-regulated or lower (109):
IDH3A, EHMT1, ANGEL2, CIZ1, HMGN5, ATP2C1, AFF1, STK10, INF2, CROCC, CASK, PFKL, ASB8, COMMD4, CRK, GPX1, EGFR, COPB2, ING1, ATP8B4, CRLF2, PLPP1, HLF, KLK8, ACAT1,
ATXN1, IFNGR1, AGRN, BDH1, AGK, FZD9, BEGAIN, FASTKD1, MGRN1, BCKDHB, DECR2, AMZ2, CTSD, VCAN, FKBP1A, ARL1, POP4, ACAA1, OLFML2B, OXSM, SBSPON, FAM114A2, AGGF1, DAPK1, G3BP2,
CASC3, AKT3, CUL9, AP1S1, AJAP1, FAM182B, COL19A1, DCAF8, IL12A, TRIM2, BMP1, HLTF, CTNNA1, EIF4G3, ACTL7A, PRKACA, RETREG2, SKIC2, PRUNE1, AOAH, NOTCH1, RPL39L, CDK4, PSMG1, MELK,
HDLBP, STAT5B, H2BC8, HSPA1L, COBLL1, CASP7, RTL8C, PPP2R5D, CRISP3, DYNC2LI1, DCAF6, CLTA, GM2A, KIFBP, NPR1, ATP6V0A1, CCDC85C, CHEK2, SLC27A3, BTF3P11, ARPC2, CPOX, GFRA3, HOXD10, CD74,
HSD17B12, P2RY2, GFRA4, CUL3, MACF1, ATP8B2, HEG1, HTR5A, CCDC30
